Organism: Homo sapiens
Source: Harmonizome dataset LINCS L1000 CMAP Signatures of Differentially Expressed Genes for Small Molecules
Set type: small molecule perturbation
Association: gene-small molecule associations by differential expression of gene following small molecule perturbation
Measurement: gene expression by L1000 assay

Increased expression (144):
RAPGEF2, PAPSS1, ALDOB, MAGEA6, STK3, SLC25A4, BEX1, SELENOP, H2BC5, KIF2C, IFI6, GNB1, STX12, CDKN1A, LMNA, H2BC21, GNAI1, NEFM, LDOC1, DNAJC6, ABAT, SERPINI1, MAGEA3, ITGA6, CDKN1C,
H2BC8, CADM1, CBLB, SIK1, TDO2, VNN1, CD24, SAT1, TPST2, BTG1, SPTSSA, FZD5, CCDC85B, GSTM3, CCDC92, QPCT, ITM2C, DUSP5, MT1M, H2AC25, ASCL1, STOM, PRKACB, DDX17, MAFF,
STXBP1, NR3C1, HSPA2, MMP1, LPIN1, MAF, FOSB, PIK3R3, H2AC6, HBB, TM7SF2, S100P, G6PD, CORO1C, H2AC8, H1-2, ID2, VDAC1, KLHL21, ATF3, CCNG2, WIPI1, CPS1, PEG3, RSRP1,
GPX1, BAMBI, CSGALNACT1, NR4A3, TENT5A, LUM, SRGN, CACNA2D2, TOB1, CA2, PPP1R16B, DSC2, H2BC4, HPSE, SOX9, H4C8, 1060P11.3, PLK2, DCN, WIF1, PTP4A1, EPPK1, CALM3, RCOR1, GEM,
NR4A1, EZR, CD9, FGG, CD38, TSPAN13, MMP12, CITED2, MAN1A1, PRKCZ, CDH1, TST, KDM5B, CPE, EPAS1, CHGB, ZFAND5, STK26, SLC24A3, CEMIP2, NR4A2, PMAIP1, FKBP1B, CALCA, PRKAR1A,
RAB31, MEF2C, RYBP, PCSK1, ETNK1, NEBL, SEC14L1, ODC1, ZFP36, C5, MAP1LC3B, TUBB2A, PEG10, DAPK1, UNC13B, H3C10, FBXO21, LGMN, PLPP3

Decreased expression (97):
ABLIM1 ACSL5 ADGRG1 ALDH1A3 ALDH5A1 ANXA1 ARHGDIB BHLHE41 C3 CA12 CCNA1 CDC25A CDC45 CDC6 CDH6 CFLAR CHEK1 CILP COL4A2 CX3CR1 CXCL14 CXCL8 DEFB1 DPYSL3 DTL
DUT E2F2 EFEMP1 ELOVL6 ERAP2 EXOSC8 GALNT12 HDGFL3 HMGA2 HOXB2 HOXB7 IKBKE IL1B INAVA INPP4B KIF14 KRT18 KRT5 LGALS3BP LMNB1 LOX LOXL1 LPAR1 LPGAT1 LRRC17
LSM5 LTF MAPK13 MCM10 MCM2 MCM3 MCM4 MCM5 MCM6 MCM7 MUC16 MXRA5 MYBL2 NAP1L1 NCK1 NIBAN1 NMI PARP2 PFAS PIP PLAAT4 PODXL POLE2 PSMB8 RAD51
RAD51AP1 RBMS1 RCN1 RFC3 RFC4 S100A2 S100A4 SORD SORL1 SPDEF SUV39H1 TFPI2 THYN1 TIPIN TM4SF1 TMEM97 TNFAIP6 TNFSF10 TRIP13 TSEN2 TXNDC9 UNG

Set: BRD-U64521890_XMD16-144_PC3_24_h_10_um
